CPD002 MCF7 24H-lanatoside c-10.0
Homo sapiens, Enrichr library LINCS L1000 Chem Pert

Set type: genes differentially expressed after treatment with a drug or compound
Resource: https://clue.io/

Up-regulated or higher (169):
CDKN2D, ERG, ITGA4, GFAP, CTNNA2, BHMT2, AASS, ELF5, CASP10, FGF6, KANSL2, CSF2RA, ANXA4, EGFR, TRDN, NRP1, ZNF83, ATP2B1, AKT1, NEU2, GLUL, IKBKE, CYP46A1, STUM, HADH,
BTD, VWA7, PSMA2, PPP2R5C, E2F3, HDHD5, ITCH, MPIG6B, ITGB5, BAP1, EPS8L1, FOXF1, ARHGAP28, PKP3, ATP10B, FLJ42627, GABRA3, BIN1, ATP1B2, PTMA, REG1CP, ALOX5AP, ACSBG1, HCG4B, TAF1A,
GUCA1A, BAHCC1, TCL6, NPRL3, HNRNPA3, CUL9, RAD50, CDK13, HIGD1B, LSM14A, C1orf116, AKAP9, TRAM2, CEP104, SOWAHC, CACNA1C, CELP, L1CAM, CDH15, TANC2, JUN, DYRK2, GGT5, DPM2, FBXW10B,
DSTN, DDX28, INKA2, CAPN10, EPHA2, HEXB, HIPK3, ABCA5, WASHC5, TALDO1, PTGES, EI24, GNAS, ATXN10, COPS7B, ACAP1, CCDC6, CRHR1, DYSF, CCT6A, RGL2, CILP, SERPINA6, DDX31, PLPBP,
GPN3, PPP2R5B, ACAN, ERBB3, KDM3A, GCFC2, PTPN22, CTBP1, APOO, AQP1, PWP1, ODR4, SERPINB2, FOSL2, ADCYAP1, NUP93, SNRPD1, CPA2, CWH43, ARMC6, CHD8, BRCC3, HFE, GTSE1, DHTKD1,
CDX2, DYRK1B, BDH2, CLEC10A, CFH, GJD2, B9D2, XPNPEP2, TCF12, IDH3B, NOP14-AS1, HNF4G, DNAI2, NPHS2, DKFZP434A062, PRR14, NPHS1, STK38, TBC1D1, CD59, ERBIN, SH3BP5, ZNF16, HCFC2, ZNF821,
FAM174C, BRCA2, LDB3, H2BC4, FRY, PNP, RNF19B, NTRK2, HEATR1, CLCN7, COX7C, PLEKHH3, HIGD2A, IL13RA1, PTPN18, KAT6A, CLTB, TLCD3A, CCND2

Down-regulated or lower (151):
SMNDC1, NRIP1, GDPD5, FIS1, APBB2, SKIC2, GSDMD, ALDH18A1, ACTL7A, FHL1, STXBP2, FN1, FAM135A, CD80, PIK3C2B, TIMCC, CALM3, BLMH, IFT122, ADNP2, CLINT1, GALR3, HSF1, ASGR2, EDNRB,
DDO, GABPB1-IT1, GFPT1, FBXO11, IHH, LYRM1, GRN, CENPC, PCM1, H2BC8, AKR1D1, HFE, GART, COPB2, VIPAS39, GNAI3, EPHB2, CHD3, ACAN, PAK6, TRAPPC6A, BRD3OS, FOXJ1, FAU, FOXG1,
ST7, FPR1, H4C4, CASP10, IL6, ATP5MG, GPR161, CPA4, GABBR1, ARNT2, PMM2, CANT1, HDGFL3, NT5DC2, COL19A1, CYP2W1, GPR21, AMBRA1, ASMT, NOP14-AS1, ALDH3B1, UTP25, HLTF, CRY1, FCGR2C,
CRYGC, FOXO4, BNC2, TSR3, ZNF10, CROCC, CLTB, ABHD6, CDC6, TPD52L2, USP14, TSPAN4, RPS6, ELK4, ETFB, CEP57, EFCAB14, GYPB, LINC03124, AARS1, EML3, EIF1, ADH5, ZNF586, GABBR2,
DOCK9, CALCRL, CEP135, SHB, PECR, CETN3, RPS6KA1, NET1, DSP, DEFB1, ACHE, DST, ALPK3, ELK1, AKR1C1, ASRGL1, GGA2, CDY1, DDR1, ID2, GABRP, MAP4K4, CD247, AFM, ICAM3,
ITFG2, FAM120A, HNRNPDL, CACNB2, PAICS, CD4, CENPN, ELAVL1, NRAS, FZD4, DVL2, ARAP2, DUSP7, AKAP13, ABHD2, MNAT1, LHX1, ACTG1, FANCA, PIGB, PSMB10, DNAJB2, ETAA1, TRIB1, HBQ1,
SESN1
